C2orf74
Homo sapiens, CM4AI KOLF21J CRISPRi Gene Perturbation Atlas, Harmonizome

Up-regulated genes (260):
C22orf23 SLITRK2 FCER2 MSANTD1 CDH10 TUBB1 FCER1G SYTL3 AZIN2 ZC3H8 ASCL1 HGD CHPT1 IFITM3 PMM1 CENPC RRAD PCDHGA2 POMP ST8SIA4 PLA2G4D CLCF1 NPIPB9 CTAGE4 GAD1
C3orf80 ACSL5 BTK ST6GALNAC2 GPCPD1 CLEC20A SH2B2 NPAS4 LDLRAD2 PTGS1 GRIK5 UNC13C ALKBH4 ATP10B SUDS3 ZNF324B LRP1 GABRR3 CPA2 POTEI FBXO39 MYOM3 ANKS4B PAGE4 PODN
CIMIP6 IZUMO3 RAD21L1 DCAF12L2 ARGFX ACOT7 ACVR1C CLMP FANCD2 MRO CXCR2 SLC43A1 TAS2R60 TREML1 GJA10 CFAP206 MPO CHURC1 RABEPK RIMBP2 NUDT18 RHCG CLUL1 ART4 APLP1
NRG3 DBH C4orf50 WAPL SLC16A1 OR14A16 ATOH1 CHD9 SLC35A4 MYOCOS UGT2B7 DENND1C MYO5A TMEM54 RHAG CDC20 BMP8A RAB27A UBE2R2 EOLA1 EGR1 LY6H DOCK2 ABCG5 IQGAP3
ZNF677 CLSTN3 SYCP2 PCDHB13 SPDYE21 PTGDS PLA2G2C EPHX3 ENPP3 LRRC66 PARP3 NECTIN3 KASH5 NDUFV3 MYO1F P2RX7 BCL7A KLHL34 NIBAN2 TBCD ZNF544 PA2G4 RSPH10B2 PDZRN4 PBX1
ZGPAT MSLN CSNK2A3 MST1 SLC11A1 C6orf58 DDX27 ASIC3 EXOSC9 TRAPPC2B GNB3 TAMALIN NTRK2 KCNA6 TEKT5 ANKRD37 GFAP DCDC2 FERRY3 MINAR1 CD80 KNG1 GAS7 LRRC56 FCGBP
FBXO17 NUTM1 CCDC158 CD24 CLEC4D ZMYND10 ANKFY1 SLC7A9 NR4A3 NHLRC1 MMRN2 SPTBN5 PCDHGB3 IL22RA1 NDUFA6 STXBP6 MYPN ANGPTL7 IFI35 DNAJB2 CYP2C18 CACNA2D4 PDZD9 TUBA4B COL6A5
DESI1 TFR2 H2AC16 GABRB1 C1QTNF7 WT1 NLRP10 VTCN1 GAB3 TRIM31 NT5DC4 TOPORS SEMA3G DGCR6 FOSB PDILT IFIT1B SPDEF LYPD5 CDC20B PLEKHG7 P3R3URF PDCD1 PLXNB3 GRB7
KIF5A CHRNA6 CXCL17 VMP1 BMX HCRTR2 TMEM31 GADD45GIP1 ZNF396 MYL5 RCAN1 SLC9D1 TRIM37 ZNF750 PRELP LSM7 POTEF GABRP ERGIC1 CLEC6A FGF18 LRPAP1 CCDC110 TMX4 XKR6
SOWAHD MBOAT4 H2BC9 DNMT3B IKZF3 TMIGD2 SON LOC124900192 MAGOHB PRH2 DNAAF8 PIR OSTN GBP3 CRABP1 FAM184B ZNF513 MEI1 PLA1A PLCB1 MED29 KRT80 TXNL4A SLC26A6 DSCAM
MATCAP2 ATP13A5 ZNF705D CCDC194 SYPL2 SCPEP1 PDP1 TDO2 TAS2R10 LRRC73
